Organism: Homo sapiens
Source: Enrichr library Kinase Perturbations from GEO
Set type: genes differentially expressed after knockdown, knockout, mutation or overexpression of the named gene
Resource: http://www.ncbi.nlm.nih.gov/geo/

Up-regulated or higher (300):
GCDH UBB TAF8 NTHL1 BBS2 EFTUD2 NDUFS8 MRPS26 SNAP23 GPR180 COPZ1 PCBD1 CSTF3 KLHL42 ARV1 FAM120B ELP5 USO1 SLC25A14 RPS14 EIPR1 WDR73 DYM FAHD2A NDUFAF1
BSCL2 SMIM11 FAM149B1 CYB5R1 FARS2 PBXIP1 CAMK2G ERLEC1 GLUD2 UFSP2 MIS12 IMMP1L EXOC1 TXNL4A ZNF490 KLHL12 RAD17 DNAJB6 SDE2 ZFPL1 GSTP1 CETN2 PUS3 DHX15 ANKRD10
YIF1A RTF2 VAV2 PSMD12 ANAPC5 ERMARD LYRM2 CDC27 RNASEH1 RAB1A NGRN IFT38 ELAC1 EXOSC1 UNC50 CCDC28A ZNHIT3 XPO7 DNM1L TM9SF2 GART CYP2R1 FAM20B CRCP SUGP1
DNAAF9 UBXN2B SPRYD3 PPID MRPL24 ACTR1B CASC3 PWP1 SAYSD1 PDCD2L HTATSF1 PSMD4 MRPL55 TUSC2 UTP15 POLR1C INTS14 ADSS2 ZNRD2 LMF1 PPP6R3 PEX16 TRAPPC4 KPNB1 SUPT3H
PTCD3 SELENOI DDX1 TOMM20 CCT6A TRAPPC9 LIG4 MCEE BCCIP TOLLIP NUDT9 MON1A MLYCD DNAJC7 CDK5RAP3 CALM2 RPL21 GTF2H5 GPRASP3 AIMP1 UBFD1 KARS1 MTMR11 ELP2 NDUFAF6
TIMM17A API5 NOL11 CEP43 CCT7 OSBPL2 TSR1 BUD13 GDI1 MED11 NSUN5 BRF2 NSMCE1 SRPK1 PTMA ANAPC4 TIMM10B ECHS1 KCTD10 MRPS18C NELFE KAT14 GOSR1 HSPA9 TRMT112
MRPL57 RPL27A NDUFV1 PAFAH1B1 COG2 ATG13 DAP3 SPRYD7 ARPC1A HNRNPA1 CARS1 KLC2 SRSF1 MRPL46 PEX13 FBXO25 INTS2 AKIP1 RIOK1 PRDX3 RABIF CIAO2B SDHAF4 CALCOCO1 PSMD8
MTMR12 PPP3CB CFAP410 CD46 LCMT2 SCRN2 CCDC159 EDRF1 RFXAP GMCL1 EIF4A1 SNX17 STX18 TARS2 MRS2 ELP3 METTL18 HAX1 LUC7L2 BANF1 ZCRB1 CDK7 TAF1B RPS6KC1 RPS13
ESD MAPK9 RPL10 EZH1 LANCL1 MTFMT ZFP3 EEF1E1 YKT6 RPS27A LENG1 RPL19 AFTPH KIFBP MLX AKTIP PSMB1 GTF2IRD2 URI1 DCLRE1A TRPC4AP CDADC1 UEVLD TRAP1 WHR1
MAT2B RMDN1 TADA2B PIK3C2A PRPF18 USP16 GNPAT B3GNT1 POP4 ADIPOR1 COG7 UFC1 BET1L VPS33A SMIM26 CHMP2A GTPBP10 CPSF3 ZNF576 NAP1L4 GGPS1 CNEP1R1 SNRPD1 PSMB6 NAA15
FCSK HEATR1 PPM1B CWC15 HEMK2 CHRNB1 ANKRD39 HSPA8 UBE2D3 POLR3K USP47 HEATR6 RPL6 TMEM216 EMC4 SMIM7 DDX59 DDX50 SUGT1 FBXO28 PTCD2 PMVK BUD23 ZFC3H1 DYRK4
NAE1 LTV1 PYCR2 ACACA BTBD10 STK3 RABEP1 DDHD2 GLUD1 EIF2B4 GTPBP4 FH IPO7 PAIP2 IDH3B ATP5F1A GEMIN6 RAD51C SLC25A6 GOSR2 ELMOD2 ZDHHC4 ARF1 NSMCE4A DNAJC14

Down-regulated or lower (300):
TYW1, EXT2, EFNA4, CCDC71L, AK2, EXOC3L2, DTWD1, TNKS2, GINM1, RRAGC, TBC1D10A, NFE2L2, SHMT2, HDGF, DEDD2, TIFA, RSPRY1, TM9SF3, EXTL2, RPS16, TCTN3, RAP1B, SMAP1, JUN, MTOR,
SH3GLB1, TSEN54, NELFB, MARCHF5, RIOK3, TMEM209, LEMD3, CUEDC2, ATF6, PARS2, ARL5B, CMTM6, IER3IP1, LAMA4, TWSG1, ZNF451, DEXI, TGIF1, IER5, KIAA0894, SIAH1, METAP2, MIR1-1HG, ZNF721, RAB12,
GNPDA1, C1orf216, LRRC42, C1orf174, DCAF12, VPS26A, RAB33B, RALA, ECI2, CTBS, HEXA, FAM3C, ARFGEF2, SLBP, XRN2, CCT3, FCGRT, BUB3, HAT1, ADAM10, EIF6, LOC91548, ZNF581, GNS, ANKMY2,
SUMO1, ARPC5, OLFML3, MARCHF7, HDAC2, SLC39A10, IL10RB, RECK, LIMS1, ZNF260, HSPD1, PNRC1, RNF111, RAB6A, NACA4P, POFUT1, LINC00938, GNAI3, FAHD1, PSAP, RPL38, RPS18, DDX18, YTHDF2, ARL6IP6,
LNPK, CIAO1, ATP5PD, TMX2, HFE, UNG, ADAM17, AURKAIP1, STMP1, ATP5PO, RPE, LRIF1, RHOQ, AGFG1, CLP1, S1PR1, ZBTB21, ZFAND5, NDUFC2, CBX3, ACTR3, ZNF682, SP3, DUSP11, RAB9A,
MSH6, MAPK14, NDUFA12, ERGIC3, CD276, APH1A, TMEM59, LAMP2, SYCE1L, TBPL1, VAPB, SUMO2, ADO, COX6B1, TMTC3, POLH, ERVH-6, SLC18B1, ITGAV, TANK, SCPEP1, RBM7, FASTKD2, TRMT61A, PCMT1,
SEM1, PIGT, CHRNB2, TRIP12, ITM2B, LAMTOR1, TIMP1, UTP18, MAIP1, HSPE1, LRRC49, TRABD, STRAP, SLC45A3, CIAPIN1, CASP3, SFXN3, QSOX1, GUSB, CHIC2, ZNF747, TXNDC12, EPOR, P4HA1, DDX21,
XRCC5, PRCP, TMEM184C, BTG2, HYCC2, MYL12B, CNPPD1, MTF2, SSB, MAP2K3, LDHB, NRBF2, AP1G1, ATP5F1E, BYSL, FBXO21, SLC38A2, SRGAP2C, PRPSAP1, PSMD9, SRSF9, MTX2, PCBP2, RCC2, TMIGD2,
MAP1LC3B, NIP7, YPEL2, WBP1L, YBX1, SLC16A1, ZNF449, RPN2, PAFAH1B2, NDUFB10, PIP5K1A, TMEM237, YARS2, CDK4, LDLRAP1, ANTXR2, MKNK1, ZNF615, C15orf61, CPTP, FRYL, SPOP, RPL39, CNPY4, ITFG1,
GLT8D2, MPLKIP, RBM12, RPS2, M6PR, MRPS2, HSBP1, SWAP70, GALM, IGHG1, SNRPD2, GBA1LP, BCL10, VTA1, RPLP1, RETREG2, SEC11A, MAP2K1, CEP57, RFFL, SNX3, HNRNPF, SRXN1, SUMO4, MED26,
RIN2, DNPEP, SLC35F5, TSEN34, BZW1, SLC30A7, BLOC1S2, TSPYL4, COASY, MAP3K7, ATP5MC3, CUL3, RPL37A, FKBP1A, INTS13, MTHFD1, RAD23B, NCSTN, ATP6V0D1, EIF4A3, APPBP2, OLA1, WTAP, MRPL12, SEC23IP,
NPAT, MGP, MGC70870, ORC2, ADPGK, MMP24, PIAS1, SMNDC1, CSTF2T, LEPROT, WDFY1, MED29, ECD, TMOD3, LARP6, NCOA4, USP37, NOP10, APEX1, CHP1, YME1L1, STX17-AS1, PA2G4, H2AZ2, C5orf15

Set: KIT_activemutant_55_GSE17743
Study: GSE17743
